# LJP006 MCF10A 3H-A443654-0.12

Organism: Homo sapiens
Source: Enrichr library LINCS L1000 Chem Pert
Set type: genes differentially expressed after treatment with a drug or compound
Resource: https://clue.io/

Up-regulated or higher (53):
- CFD (complement factor D)
- CRIP2 (cysteine rich protein 2)
- CRYAB (crystallin alpha B)
- DCXR (dicarbonyl and L-xylulose reductase)
- DIRAS3 (DIRAS family GTPase 3)
- ECM1 (extracellular matrix protein 1)
- EEF1A2 (eukaryotic translation elongation factor 1 alpha 2)
- EMP3 (epithelial membrane protein 3 (MAM blood group))
- ETV1 (ETS variant transcription factor 1)
- FHL1 (four and a half LIM domains 1)
- FLNA (filamin A)
- GPX3 (glutathione peroxidase 3)
- H1-2 (H1.2 linker histone, cluster member)
- H2BC12 (H2B clustered histone 12)
- H2BC5 (H2B clustered histone 5)
- ID2 (inhibitor of DNA binding 2)
- IGFBP2 (insulin like growth factor binding protein 2)
- IGFBP5 (insulin like growth factor binding protein 5)
- IGLL1 (immunoglobulin lambda like polypeptide 1)
- IL17RB (interleukin 17 receptor B)
- ISG15 (ISG15 ubiquitin like modifier)
- KHDRBS3 (KH RNA binding domain containing, signal transduction associated 3)
- KRT13 (keratin 13)
- KRT19 (keratin 19)
- LDLR (low density lipoprotein receptor)
- LGALS4 (galectin 4)
- LXN (latexin)
- MAOA (monoamine oxidase A)
- MATN2 (matrilin 2)
- MBNL2 (muscleblind like splicing regulator 2)
- ME1 (malic enzyme 1)
- MGP (matrix Gla protein)
- MYO5C (myosin VC)
- NEB (nebulin)
- NHERF1 (NHERF family PDZ scaffold protein 1)
- NPDC1 (neural proliferation, differentiation and control 1)
- NQO1 (NAD(P)H quinone dehydrogenase 1)
- NR1H2 (nuclear receptor subfamily 1 group H member 2)
- NR2F2 (nuclear receptor subfamily 2 group F member 2)
- PCLAF (PCNA clamp associated factor)
- PDGFRA (platelet derived growth factor receptor alpha)
- PEG10 (paternally expressed 10)
- PIK3R1 (phosphoinositide-3-kinase regulatory subunit 1)
- PYCARD (PYD and CARD domain containing)
- RBP1 (retinol binding protein 1)
- RPS5 (ribosomal protein S5)
- SELENOW (selenoprotein W)
- SFRP1 (secreted frizzled related protein 1)
- SULT1C2 (sulfotransferase family 1C member 2)
- TFF1 (trefoil factor 1)
- TFPI (tissue factor pathway inhibitor)
- TMOD1 (tropomodulin 1)
- XIST (X inactive specific transcript)

Down-regulated or lower (35):
AMIGO2, ATF3, BASP1, CD36, CNDP2, COG2, COTL1, CXADR, CXCL14, CYB5A, DNAJC12, EED, EGR1, EIF5, FGFR2, G0S2, GPR37, HLA-DQA1, JADE2, KIF5B, KLF4, MAN2A1, MAP4K4, MAP7, MAT2A,
NRIP1, PCM1, PPP1R13B, RGS2, SERPINA1, SLC1A4, TBP, TGFBI, TNFSF10, TOX3
